Organism: Homo sapiens
Source: Enrichr library LINCS L1000 Chem Pert
Set type: genes differentially expressed after treatment with a drug or compound
Resource: https://clue.io/

Up-regulated or higher (7):
- ZRSR2 (zinc finger CCCH-type, RNA binding motif and serine/arginine rich 2)
- SLC22A1 (solute carrier family 22 member 1)
- DUSP26 (dual specificity phosphatase 26)
- SLC25A13 (solute carrier family 25 member 13)
- C5 (complement C5)
- ALDH7A1 (aldehyde dehydrogenase 7 family member A1)
- PLS1 (plastin 1)

Down-regulated or lower (3):
ALX3, GPRASP3, RNMT

Set: CPC006 A375 6H-BRD-A62809825-10.0
